Organism: Homo sapiens
Source: BioGRID ORCS
Library: Avana (CRISPRn, knockout, Cas9)
Format: Pool, negative selection
Genes scored: 17670
Analysis: CERES
Hit criterion: Score.2 (FDR) < 0.05
Study: Meyers RM (2017), PMID 29083409

Hits (1851):
PSMA6, RAN, SNRPD1, POLR2L, YARS1, PSMA1, CDC123, RNGTT, EIF2S1, SNRNP200, PSMB5, TBC1D3C, CHAF1B, SMU1, PHF5A, SS18L2, SARS1, PSMD14, PSMB3, PRPF19, POLR2E, NEDD8, ESPL1, PAFAH1B1, PSMD6,
CDC16, NUDT21, GINS2, TRMT112, BUB3, TRAPPC3, DHX37, RPL18, MYC, BUD31, CDC45, TRNT1, MAK16, PELP1, SPC24, SF1, KIF11, POLR2A, EEF2, POLR3A, YRDC, CCT3, WEE1, ETF1, SF3A1,
METTL16, MASTL, INTS9, POLR1C, NCBP2, AIRIM, LSM2, PSMD7, EIF2B3, RFC3, DONSON, PPWD1, SEC13, MED8, PCNA, PSMA5, HNRNPK, SFPQ, SNRPA1, UTP4, U2AF1, RPL12, RPL4, SNRPB, PRPF8,
RPL23, CDK1, INTS3, XAB2, ACTL6A, FAU, AURKB, SRSF2, PWP2, RUVBL1, ABCE1, RPA1, DYNLRB1, SNRPF, GUK1, TXNL4A, SNAPC1, EIF4A1, PSMA3, RPS20, NELFB, SF3B5, DBR1, SYS1, NARS1,
PUF60, URB1, PSMA2, RRM2, LRR1, PSMB4, ATP6V1B2, RABGGTB, MMS22L, RPL11, SBDS, POLR3K, PRC1, RPS11, COPS3, TAF1C, SOD1, KIF18A, RPL37, GPN1, UBTF, SF3A2, FARSB, DNAJC17, POLR2I,
CDC23, CDK7, RUVBL2, WDR82, ZMAT2, RPS6, KPNB1, VCP, RTCB, DHDDS, POLR3B, GPN2, POLE2, NEDD1, CDCA8, CHMP6, ARL2, POLR2J, NUP93, DYNC1H1, CDC20, SPOUT1, HAUS1, RABGGTA, UTP15,
PFDN2, PRPF31, ATP6V1F, ALG11, TSR1, EIF5, NCAPH2, EIF3I, DDB1, COPB1, RCC1, LUC7L3, DTL, RRM1, UBR4, THAP1, CPSF4, TCP1, SSU72, SF3B4, POLR3H, PRELID1, KARS1, DPAGT1, WDR43,
MIS18A, LTO1, TUBB, COPG1, RPL14, LYRM4, TIMM10, DUT, VPS25, NIP7, DDX10, MTREX, RPS13, PPP1R8, BIRC5, NUP43, CENPW, GINS4, DTYMK, PSMB2, TOP2A, CLNS1A, MAD2L2, AARS1, GGPS1,
MRTO4, EIF3CL, ANKLE2, GINS1, MTOR, RPS15A, INTS11, ATP1A1, RPS29, CHEK1, TUBGCP2, RBM22, RSL24D1, NCAPG, ANAPC11, TINF2, POLR1A, XPO1, SNRPC, ERH, RPL10A, SDE2, EXOSC8, CTCF, ISCU,
CCT4, POLD3, RPS25, CARS1, NCBP1, DCTN5, RBM14, COPB2, ECT2, TOP3A, DDX54, PES1, NUP85, SNRPD2, DDX49, COPA, GEMIN5, RACK1, DDX56, YJU2, RPP21, NUS1, H3C15, RFC2, CRKL,
TTC27, UBA3, CDC27, RRP12, CFAP298, POP5, RPL5, ANAPC2, RPS9, ATP6V1G1, RPL27, DHX15, SNRNP25, TARS1, ATP6V0C, SRSF7, MED11, ECD, GSPT1, TOE1, RBM8A, TRAPPC1, YKT6, TAF6, ATP6V1A,
RPS16, NUP133, MTBP, PRELID3B, TONSL, SNAPC5, SUPT6H, CDC5L, DHX33, RPL8, CKAP5, RPL3, IMP4, CIAO1, CCT8, CPSF1, NUF2, HAUS5, PLK1, NFS1, PCBP1, PRPF6, HARS1, RPL24, TOMM22,
WDR77, WDR75, BUD23, POLE, MDN1, RPS17, OSGEP, NOP56, RPP14, MCM5, CHMP2A, ATP6V0B, HNRNPH1, WDR18, VARS1, PRPF38B, PFN1, GNB1L, UBE2N, PDCD11, RBM25, CNOT3, SAE1, EIF3A, GAPDH,
NOL10, CHAF1A, CDIPT, NCAPD3, SRSF1, CIAO3, PSMD4, RPLP2, POLR2G, EIF3B, WBP11, GTPBP4, MCM2, BRF2, RPL32, WDR74, SNRPE, ATP2A2, NAA15, SRP54, RAE1, TBC1D3H, DAD1, WDR55, PABPN1,
AFG2B, WDR12, QARS1, WDR5, INTS6, NRDE2, HSPA9, SACM1L, ZMAT5, ARMC7, GMPPB, ARIH1, PLRG1, ANAPC4, CPSF2, POLD1, NIFK, THOC7, TUBG1, ELL, TSEN2, TRRAP, SNAPC2, TBCB, PSMC3,
METTL14, ELP6, CCNA2, SMARCB1, WARS1, WNK1, NAA50, RPL7, DDX41, POLR2B, COPZ1, PSMD3, PDCD2, CLP1, CWC22, USP5, RANGAP1, XRCC6, HDAC3, CDK9, SF3B3, POLR3F, SBNO1, SRSF3, KAT8,
PSMA4, DYNC1I2, COPS6, SYF2, PSMD13, ARCN1, RPS12, FBL, ISY1, BMS1, EXOSC10, SLC39A7, PSMB6, CCND1, EIF1AD, TPX2, RPP30, ALG2, RPS24, MED4, CENPN, TAMM41, PSMC1, CSE1L, RPL9,
GTF2B, LSM7, RBBP5, U2AF2, GNL2, DCTN6, RNPC3, SGO1, RPF2, DDX55, ELP5, PSMC5, ACTR1A, RPP40, MARS1, SHQ1, CCT2, NOC3L, CENATAC, PCID2, RPS19, TXN, UBA2, SMC3, PPP4C,
SRBD1, CTDP1, SEC61A1, PMPCB, TRAPPC8, CDC7, PDRG1, MNAT1, UBE2M, DHX8, BRF1, ALDOA, PRMT5, PHB2, ZPR1, SMC2, NOP58, IARS1, SNRNP70, COPS4, ACTR2, RACGAP1, PSMA7, RPL7A, GTF3A,
SNW1, PSMG4, INTS1, ACTR8, RAD21, SKP2, WDR3, PPP1R2, DDX47, CHERP, USP36, RPL18A, WDR73, HSPD1, SRRM1, BYSL, COPS5, PRMT1, ZNF830, UQCRH, TRIAP1, PPP2CA, CSNK2B, HYOU1, PAXBP1,
DMAP1, PRIM1, MCM7, NRBP1, ACTR6, EIF4E, RPS3, RPL19, RPS8, TUT1, RPA3, POLR2C, AFG3L2, RPAIN, CHCHD4, CUL1, EIF4A3, PPP2R1A, RRP1, SEH1L, ALG1, ILF2, YARS2, INCENP, MIS12,
EIF3G, RPL17, SON, CINP, CRCP, BORA, EIF5A, DDOST, RPS18, UBL5, GRB2, KANSL3, SNAPC3, POLR1B, LSM3, RPL31, SKA3, RTF2, RPL35, SCAP, DPH3, NLE1, CDC73, NUP214, PSMD11,
TTI2, POLR2D, NOP2, KRAS, RSL1D1, LONP1, PPP1R12A, EMC7, FCF1, NACA, KIF23, SSRP1, BUB1B, COPE, NOP9, PI4KA, TRAIP, INTS5, HSPA5, NOL9, MED30, GTF2A2, RFC5, ALG14, CHD4,
NAT10, ANAPC1, FEN1, HNRNPC, RAD51, PCBP2, VPS13D, LSM8, ESS2, PPP1R10, NDOR1, CDC6, WDR7, CSTF1, SF3A3, ICE2, COG3, CAPZB, RPTOR, EIF2B2, NOP16, NSF, CYCS, RPL38, SNRNP27,
PPP1R7, SLC7A6OS, SNRNP35, DDX42, CDC37, CACTIN, RPS14, TNPO3, GEMIN6, MCM3AP, NUP88, PSMG1, TUBGCP3, TIMELESS, PFDN6, EP400, PAF1, SART3, SRSF11, XRN2, TMA16, ACIN1, NMD3, RPL26, TTK,
PLK4, PPIE, ELOB, SMC4, RBM19, THOC5, CRNKL1, CIAO2B, KRR1, RAC1, PSMD1, RPS28, UPF1, PHB1, SAP18, RPS5, RNPS1, SNRPG, FBXO5, CUL2, NRF1, KRABD5, SLU7, PSMB7, SENP6,
AURKA, CENPT, RPN1, UBE2I, PAK1IP1, SRP72, MCM4, RPS3A, TBL3, GRWD1, HNRNPU, CCT5, RPL37A, UTP18, ELP3, PRPF4, BRIX1, PSMD2, RPS23, SNF8, PGS1, USPL1, TXNL4B, SRP68, TOMM40,
CENPK, MMS19, ATP6V1E1, PSMB1, MCM6, TBCA, HNRNPM, ELAC2, GRPEL1, NFYC, EEF1A1, EMC3, GARS1, RMP64, CDC40, EIF2B1, ACTR10, CDT1, HAUS4, HJURP, HIRA, ERCC2, NUP205, GALP, PPAN,
GTF2E2, SF3B1, TOMM20, TRAPPC4, RBM17, SMG1, BANF1, TMED7, IK, SPC25, LETM1, SUPT16H, RPL13, ARFRP1, PKMYT1, ZBTB11, PMPCA, PYROXD1, CPSF3, TPR, WDHD1, GEMIN4, CDCA5, UFM1, GET3,
ATR, NCAPG2, NSMCE1, UBE2L3, SYMPK, KIN, ZNHIT2, DHPS, POLA2, SNUPN, RFT1, EIF4B, EBNA1BP2, NSA2, GPS1, SAP30BP, HSPE1, SKP1, PPA1, RAB6A, FNTB, NUDC, NDC80, CMTR1, HNRNPL,
PTPN23, ATF4, POLR1E, UTP20, NAE1, WTAP, INTS4, EIF4G1, MOCS3, TIMM44, TSEN54, RPL27A, HINFP, LSM4, CDK11A, MAT2A, VMA22, EXOSC7, PPIL2, CREBBP, PAM16, IMP3, DNAJC8, BCAR1, EIF3D,
RBBP8, NOL6, POLR2K, ILF3, NUTF2, PPP1R11, AKIRIN2, CCDC174, EXOSC6, TUBA1C, SNRPD3, TELO2, SNIP1, CFLAR, IFITM2, TERF2, GPN3, RBM39, RBMXL1, TFIP11, ATP6V1D, SF3B2, YPEL5, BCLAF1, UFD1,
TBCD, RGPD6, DDX51, FMC1-LUC7L2, VHL, CHMP5, CTNNBL1, EXOSC2, ARPC4, CLTC, SNU13, AK6, DDX6, OIP5, TLN1, PSMG2, RRS1, VRK1, RPLP0, TARDBP, RPL23A, DNAJC11, RPS27A, POLD2, PNN,
ANKRD20A2P, UTP3, TAF7, SCFD1, OR4F4, CEBPZ, EFL1, GET1, MED18, IPO13, PMF1, AFG2A, RBBP4, FOXD4, LIN54, PSMG3, PKM, SEC61G, NUP160, PRPF40A, PPIL4, TMEM258, FAM86B1, PTK2, LTV1,
FDXR, BCL2L1, EEF1G, ST20-MTHFS, AHCTF1, TFDP1, PRPF38A, MRPS21, SNAPC4, LARS1, SPCS2, SUPT5H, RPS15, UBA5, RARS1, BANP, SPDL1, EMC1, GTF2H4, NOL12, NOC2L, EXOSC4, SNAP23, DICER1, ESF1,
TEN1, BRAT1, TANGO6, DHX16, CHMP3, DDX11, IPO7, ARHGEF7, CDC42, HMGCS1, AHCY, PSMC2, COPS8, GTF3C6, RAD51D, MED22, POLR3D, TPT1, RIC1, TICRR, PDAP1, IMPDH2, INTS7, NOP10, DIS3,
MEPCE, IPO11, TUBGCP4, SUPV3L1, FARSA, DOHH, NCKAP1, MRPL21, PSMC6, EFTUD2, KRI1, MPHOSPH10, PABPC1, KTI12, ZBTB35, UTP11, NOB1, JAZF1, DDX59, AQP7, XRCC3, RPS2, CPSF6, RBM48, CIAPIN1,
RBM28, NOC4L, RPA2, URI1, INTS12, URM1, CMPK1, NXF1, SMG6, UBE2C, YEATS4, ROMO1, RABIF, RHEB, ZNHIT6, GNL3, SMN2, RNMT, ELP2, ALG1L1P, FAM25G, OSTC, POLR2F, POLR3C, TTI1,
ASH2L, TTC4, YY1, ELP1, GMPS, PPARGC1B, RIOK1, POLR3E, DR1, STX4, METAP2, KAT5, TIMM23, TBCC, SMARCA5, EXOSC5, HSCB, MFAP1, ADAT2, ZNF207, GINS3, MAD2L1, POTEG, KCMF1, FLII,
GTF2E1, STXBP3, ORC3, STRAP, UBC, VPS51, IPO9, PSMC4, GEMIN7, MED26, NUCLEOLIN, RPF1, NAPA, SETD1A, NUP62, NUBP1, SRP14, TEDC1, DCTN2, HMGN2, WDR70, SDAD1, NUBP2, NHP2, SF3B6,
COPS2, TIMM9, EIF2B5, TICAM2, TP53RK, ILK, CCNK, NVL, PLA2G10, THG1L, SPRTN, TAF2, CEP131, CNOT1, EPRS1, TSPYL5, PXN, SURF6, CHMP4B, ATP6V1H, HLA-C, CTC1, KIF14, RPN2, MRPL57,
MIS18BP1, CHORDC1, MRGBP, DDX18, WDR1, ZBTB17, CCNH, DDX24, TRAPPC5, PSME1, NELFA, EIF2B4, YBX1, IDH3A, ZC3H18, EIF6, OTOP1, NKAPD1, ZC3H8, SLC2A1, FNTA, SUMO2, PRPF3, ANAPC13, LCE1C,
NAPG, DNAJA3, TRAPPC11, PIK3C3, TOPBP1, RPAP1, ANAPC5, PGAM1, GTF3C1, PREB, H2BC11, AQR, RMI1, LENG8, LSM6, SOD2, SRP9, GGTLC2, HAUS6, RPL36AL, EIF3F, XRN1, POLR1F, GTF2F2, ITGB5,
TERF1, NUP54, CSTF3, DYNLL1, EIF3M, SKIC8, MYBBP1A, SEM1, PHAX, NUP98, SEC16A, PGD, MCM3, OR5K2, GOLGA8K, NMT1, CCNB1, VPS28, RPS7, ZNF559, TM2D2, SASS6, NDE1, RFC4, ZNF335,
THOC3, SUGP1, TPI1, CENPA, PWP1, BRD4, LSG1, ENO1, IARS2, MYH9, ZNG1B, ZNF492, ANAPC15, CCAR1, NDUFS5, U2SURP, PPY, INTS8, RPL15, STX5, RPL36, SART1, GOSR2, PPIL1, DDX27,
MYO1H, RBAK-RBAKDN, ING3, DSN1, SUGT1, ACO2, DNAAF10, POLR1H, GTF3C5, SNRNP40, ATP5MF, GJA3, IFITM3, UFL1, KATNB1, METTL3, TUBGCP5, LSM11, H2BC13, RPLP1, EXOC3, EPC2, UBA52, SPDYE1, LSM5,
LSM12, POT1, C9orf78, SMC6, ZCRB1, RPSA, BOP1, TAF5, CNN2, FAF2, CFAP20, ORC6, RPS21, ZNHIT3, MTRNR2L1, COX17, ISCA2, RPL7L1, BAP1, SMG5, ATP6V1C1, POP4, CRK, SRRT, DDX23,
TTC1, AHCYL1, YJU2B, YEATS2, TIMM13, RFFL, NELFCD, RAD9A, ANKRD49, TUBGCP6, SPTSSA, PNKP, RPE, ATRIP, NPLOC4, VMA12, RSRC2, PFDN1, POLR2H, GNB1, GFM1, CNIH4, RPL6, EEF2KMT, C19orf53,
CFL1, RTEL1, HEATR1, TNNT2, TSG101, MCMBP, UPF2, TPRKB, SRSF6, DSCR4, MRPS23, FOSL1, ORC1, EIF3E, DARS1, SDHD, GTF3C4, UNC45A, OLFML3, LSM10, MSTO1, ARGLU1, HECTD1, RPL34, CTR9,
MFN2, CHTF8, HSPE1-MOB4, RBBP6, EXOSC9, SMC5, EIF3H, INS, CHMP7, NCAPH, ANAPC10, OR4S1, BRK1, NCAPD2, PDS5A, AAMP, ZSCAN20, MCRS1, SRSF10, DCLRE1B, TUBB3, ADAT3, RRN3, STIL, H2BC14,
MLST8, NUDCD3, MED17, UROD, GSDMA, PRPF18, EXOSC3, TOP1, NPM1, THOC1, MED9, UNC50, CCT6A, KRTAP5-7, TSC22D2, MCM10, STX18, MRPL39, CRLS1, GFER, EAF1, WBP1L, XRCC5, TUBB8, MRPL4,
MRPL43, DCTN4, EXOC5, RPL28, PDCD6IP, MRPL53, TAF1B, RPP38, ATMIN, WDR25, H2BC4, RTTN, RRP15, SSBP3, TIPIN, BRCA2, ITGAV, CEP43, PPP1CB, ZCCHC9, MED20, DMRTA2, CMIP, PTPN11, TAF8,
AGAP6, VPS72, PLEKHG3, SCAF8, GBF1, PTCD3, SRPRB, GTF3C2, SNRPA, ANKRD11, VEZT, CTU2, SLC35G6, ALYREF, RAD17, CDK6, POP7, INO80, NGDN, DCTN3, ERVW-1, MBTPS1, MED6, KRTAP4-2, PRAMEF17,
RIOK2, SPDYE2, DNM2, RNF4, DENR, MTPAP, ELOC, RAB10, ARPC3, VIRMA, PDPK1, WWTR1, ARF6, VPS41, NHLRC2, TAF1A, TAF1D, TM2D1, GTF2H2C, TSEN34, UCHL5, CTPS1, MRPL55, XPO5, INTS2,
SEC63, MRPS6, BEND3, PARD6B, ABCF1, EEF1B2, RAD51C, TRMT5, FTSJ3, TMSB10, VPS35, MVD, CWC25, CPOX, EXOC7, CDH1, MRPL38, SET, RNF8, MRPL12, CDH5, MRPL18, CARD10, OR1J1, EXOC1,
DNAJC9, LRRC37B, RARS2, NUP153, 729574, H3-3A, ZFP36L1, PPIA, RTF1, NFYB, CDK2, ZNF574, PCF11, PPP1CA, ERCC3, CENPH, RCC1L, ELOVL1, SFSWAP, SGPP1, KCNJ4, PSMD8, UBAP1, CXCL14, NUP155,
NUP107, ACACA, TARS2, MARS2, USP10, CLASRP, GAR1, HYPK, CCDC86, TPP2, HMGA1, NFRKB, CBLN3, SOX15, H3-3B, UTP25, CENPC, ANKRD36, TMED2, RNF20, RPAP3, UBE2H, HSP90B1, NAA20, AARS2,
TBC1D3B, GMNN, DHX9, VMP1, RUMY2, SEC61B, USF2, NOL11, POP1, CRIPTO, RHOQ, WDR26, NSMCE3, BCAR3, DNM1L, PSMD12, CHCHD1, ATXN7L3, EARS2, WDR46, LIN52, PRR30, SPCS3, PDCD5, OR7A17,
NACC1, ORC5, BTBD9, DOLK, SUPT4H1, TEAD1, FAM32A, POU5F1B, SRP19, URB2, TFAM, GLRX5, NOTCH2NLA, STIMATE-MUSTN1, TRIP6, RRP9, ZRANB2, ATP5F1B, OR1D2, ADSL, MRPS14, ZNG1C, CSDE1, TCOF1, NDUFB3,
CCDC59, GPI, AATF, GTF2A1, FGF10, E2F1, EIF2S2, CPNE7, NOM1, TIMCC, MRPL49, MRPL33, SAMD4A, ZNF254, HGS, RANBP1, TNFRSF8, CYC1, EXOC8, MRPS9, XRCC2, MED7, TRMT61A, MCPH1, FIP1L1,
SMARCE1, TEX10, IYD, COA7, AGAP5, DOLPP1, OR6F1, OVOL2, SINHCAF, RPAP2, ZFP69B, RBM42, KANSL2, PRAMEF6, RICTOR, PTBP1, GSTT2B, OR1E2, FARS2, YWHAZ, NELFE, KRT17, SCD, CADM4, SKA1,
NUP35, CEP68, MARK2, PDCD6, CENPE, FKBP3, ZBTB7A, USP39, ARGFX, MRPL20, PRR5-ARHGAP8, KLC2, GZMH, LCN10, BTF3L4, TRPM7, EWSR1, RPS27, RBM33, FURIN, WDR33, SLC25A10, NKX2-5, ATP6V0D1, VPS29,
GNPNAT1, PRKRIP1, MEX3A, OGFOD1, HMGB1, WSCD2, SETD2, CCDC144NL, KIF20B, VARS2, WDR4, SIN3A, SLC9B1, NUFIP1, KLHL11, CYS1, PNISR, TUBA1B, CABIN1, LINC03124, UTP23, ANGEL1, PYM1, LRRC37A3, FRG2,
NAA25, JMJD6, HARS2, REV3L, EHBP1L1, ITGA3, COX5A, BUB1, DBF4, KDM8, KMT2D, INTS13, MRGPRE, EFR3A, SEMA3F, ISG20L2, STAT5A, DDX21, ASF1B, RPL17-C18orf32, NOP53, SMNDC1, MED28, MRPL36, STN1,
COX7C, CKS1B, DCTN1, PRSS50, CFAP97, POMP, STRIP1, DLG5, PRKRA, FNBP4, SEC62, H2BC6, H2AC13, ATP5F1E, NPAT, MVK, CBX1, SLC35B1, DDX52, GGTLC1, SLC7A8, NASP, MRPS12, DOCK5, SLC16A5,
MAGOH, COX5B, RGP1, GAK, H3C13, DPH1, COG4, NAA35, RBIS, SLC7A5, AIP, MED27, TAF10, COX8C, MAX, MRPL10, EIF1, EXOC2, CPQ, CDC25B, MRPL32, TIMM29, RSU1, MRPL41, CAP1,
PPRC1, LIMS1, CDC26, COQ2, RARRES2, DDX5, CRACD, PNPT1, FERMT2, SLC39A10, ZNF763, NOP14, INTS14, CHMP1A, MRPS10, HAMP, GOLGA6A, NDUFA6, NUP58, RPS19BP1, MIPEP, ATP5F1D, SRFBP1, SPTLC2, SLX9,
LAMTOR4, RPRD1B, MRE11, TMED8, DDX1, MRPL34, HCRTR1, ATP5ME, TCL1B, POLRMT, MRPL15, DCPS, SDHC, HOXA11, KANSL1, SDC1, SPTLC1, CENPS, UBE2D3, COX4I2, HAPLN2, MRPS25, MRPL16, CTU1, HEMK2,
PF4, ZNF816-ZNF321P, NDC1, NSUN4, RAB35, GTF2I, OR2M3, HAUS3, TFRC, NPEPPS, NOPCHAP1, CFDP1, PRDM10, MXRA7, IMPDH1, NUDT4, PTTG1, DRAP1, KRT10, TBP, SLC25A25, CDK4, KCNA10, PTPN1, STRN3,
NUP50, WDR83, COASY, NOS1AP, GRHL2, EPN3, MRPS5, TRMT10C, H2BC3, NEMF, VTI1B, EXOC4, KHSRP, WASF2, NSMCE2, RCOR1, H3-5, VPS18, MRPS11, COQ4, ORC4, TNS3, FOXL2, ARHGAP29, LAMTOR2,
DDX20, C1QBP, LARS2, CLDND1, RPL29, MTRNR2L8, COXFA4, WAC, OR4F21, GTF2H1, USP8, GLE1, NDUFB4, COL7A1, RCL1, MRPS27, RRP7A, CIT, HNRNPA1L2, RBM4, BHLHA15, PDE4DIP, CDK12, CCP110, BTF3,
ZNF514, PGPEP1, FDPS, ARID3A, ESRRA, ACTR3, TGS1, ABHD11, NOL8, NOL7, B3GNT4, CEP97, PHETA2, CHGA, DLG4, YJEFN3, LENG1, PRRC2A, H2AZ1, LPAR2, MRPL3, GPR137, SPATA31A6, RTRAF, H2AC12,
BRCA1, OR10C1, STARD7, ARF4, MYCBP, RPL41, MYADM, MRPL14, IFNLR1, TUBD1, HSPA14, CNOT9, NBPF3, DTX2, ADAR, PPP1R14B, TRMT6, ARMC6, ZFP90, RNF5, ZNF317, SLC35G3, PTPA, TFB2M, SRPRA,
CFD, LTB4R2, NPM3, VCL, TMEM174, MAP3K2, BNIP1, EGLN2, NEUROG3, MRPL35, HSF1, PRCC, TPM4, MRPL45, JUNB, AP2M1, NDUFAB1, TMEM82, CEP192, UQCRFS1, MRPS34, TAF13, MRPL28, FBLIM1, TRNAU1AP,
ZNF692

Screen: Cell-essential genes in Panc 10.05
To identify gene hits at an FDR < 0.05, ORCS estimated FDRs for the CERES Avana dataset using customized gold-standard positive and negative sets of genes. The custom positive set included genes essential in at least 90% of cell lines in both the CERES Avana dataset (PMID:29083409) and the 10 lines included in Bertomeu et al. (PMID:29038160). The custom negative set included genes essential in zero cell lines from one of the two datasets and in <=10% of the other dataset.
Cells: Panc 10.05 (Pancreatic Ductal Adenocarcinoma Cell Line)
Setup: Timecourse, 21 Days
Phenotype: cell proliferation
